RO4929097
Homo sapiens, PTMsigDB

Category: sites that change under a drug in P100 assays

Proteins with sites that go up (83):
- AFAP1L1 (actin filament associated protein 1 like 1): S745 up
- ANKRD12 (ankyrin repeat domain 12): S1189 up
- ANLN (anillin, actin binding protein): S323 up
- ANXA2 (annexin A2): S127 up
- APIP (APAF1 interacting protein): S87 up
- ARHGAP35 (Rho GTPase activating protein 35): S1179 up
- ARHGEF16 (Rho guanine nucleotide exchange factor 16): S191 up
- BAG3 (BAG cochaperone 3): S173 up
- C11orf58 (chromosome 11 open reading frame 58): S17 up
- C9orf78 (chromosome 9 open reading frame 78): T253 up
- CAP1 (cyclase associated actin cytoskeleton regulatory protein 1): S308 up
- CBS (cystathionine beta-synthase): S199 up
- CDK1 (cyclin dependent kinase 1): Y15 up
- CDK12 (cyclin dependent kinase 12): S323 up; S325 up
- CDK17 (cyclin dependent kinase 17): S180 up
- CFL2 (cofilin 2): S3 up
- CRACDL (CRACD like): T837 up
- CSNK2B (casein kinase 2 beta): S209 up
- DBNL (drebrin like): T291 up
- DDX1 (DEAD-box helicase 1): S481 up
- DPYSL2 (dihydropyrimidinase like 2): S522 up; T509 up
- EBAG9 (estrogen receptor binding site associated antigen 9): S36 up
- EIF2S2 (eukaryotic translation initiation factor 2 subunit beta): S2 up
- EIF4ENIF1 (eukaryotic translation initiation factor 4E nuclear import factor 1): S587 up
- FLNA (filamin A): S968 up
- GEMIN7 (gem nuclear organelle associated protein 7): T3 up
- GIGYF2 (GRB10 interacting GYF protein 2): S30 up
- HMCES (5-hydroxymethylcytosine binding, ES cell specific): S295 up
- HOMEZ (homeobox and leucine zipper encoding): T451 up
- IRF2BP2 (interferon regulatory factor 2 binding protein 2): S457 up
- KHDRBS1 (KH RNA binding domain containing, signal transduction associated 1): S20 up
- KIAA0232 (KIAA0232): S1103 up
- KLC4 (kinesin light chain 4): S554 up
- LEMD2 (LEM domain nuclear envelope protein 2): S499 up
- LIG1 (DNA ligase 1): T195 up
- LIMA1 (LIM domain and actin binding 1): S604 up
- LIN54 (lin-54 DREAM MuvB core complex component): S310 up
- LMNA (lamin A/C): S277 up; S392 up; S404 up
- MARCKSL1 (MARCKS like 1): S36 up
- MICALL1 (MICAL like 1): S471 up
- MINDY1 (MINDY lysine 48 deubiquitinase 1): S441 up
- MISP (mitotic spindle positioning): S394 up
- MTFR1 (mitochondrial fission regulator 1): S119 up
- NCBP1 (nuclear cap binding protein subunit 1): S22 up
- NUMA1 (nuclear mitotic apparatus protein 1): S1225 up
- NUP107 (nucleoporin 107): S86 up
- PHLDB1 (pleckstrin homology like domain family B member 1): S563 up
- PLEC (plectin): S4382 up
- PPFIBP1 (PPFIB scaffold protein 1): S37 up
- PPIG (peptidylprolyl isomerase G): S356 up
- PPP1R12A (protein phosphatase 1 regulatory subunit 12A): S507 up
- PPP1R14A (protein phosphatase 1 regulatory inhibitor subunit 14A): S128 up
- PPP1R1B (protein phosphatase 1 regulatory inhibitor subunit 1B): S45 up
- PRKCA (protein kinase C alpha): S226 up
- PRP4K (pre-mRNA processing factor kinase PRP4K): S93 up; Y849 up
- PTBP2 (polypyrimidine tract binding protein 2): S308 up
- PTGES3 (prostaglandin E synthase 3): S113 up
- PTPN1 (protein tyrosine phosphatase non-receptor type 1): S118 up
- RAD18 (RAD18 E3 ubiquitin protein ligase): S99 up
- RBM15 (RNA binding motif protein 15): S765 up
- RPLP1 (ribosomal protein lateral stalk subunit P1): S104 up
- RPS3 (ribosomal protein S3): T220 up
- RSL1D1 (ribosomal L1 domain containing 1): S361 up
- SF3B1 (splicing factor 3b subunit 1): T223 up
- SH3BP4 (SH3 domain binding protein 4): S246 up
- SHKBP1 (SH3KBP1 binding protein 1): S649 up
- SLBP (stem-loop histone mRNA binding protein): T171 up
- SMARCA5 (SNF2 related chromatin remodeling ATPase 5): S116 up
- SNRPC (small nuclear ribonucleoprotein polypeptide C): S17 up
- SPAG1 (sperm associated antigen 1): S418 up
- SPHK2 (sphingosine kinase 2): S387 up
- SPTBN1 (spectrin beta, non-erythrocytic 1): S2341 up
- SUGP1 (SURP and G-patch domain containing 1): S485 up
- TASOR (transcription activation suppressor): T921 up
- TBC1D15 (TBC1 domain family member 15): S205 up
- TFPT (TCF3 fusion partner): S249 up
- TNIP1 (TNFAIP3 interacting protein 1): S266 up
- TOP2B (DNA topoisomerase II beta): S1581 up
- TRIO (trio Rho guanine nucleotide exchange factor): S2631 up
- VIM (vimentin): S412 up
- YTHDC2 (YTH N6-methyladenosine RNA binding protein C2): S1221 up
- ZNF638 (zinc finger protein 638): T1851 up
- ZNF740 (zinc finger protein 740): S44 up

Proteins with sites that go down (96):
- ERBIN (erbb2 interacting protein): S1286 down
- SLC38A1 (solute carrier family 38 member 1): S52 down
- TMPO (thymopoietin): S306 down
- ARHGEF12 (Rho guanine nucleotide exchange factor 12): S41 down
- PCDH1 (protocadherin 1): S962 down
- BRSK2 (BR serine/threonine kinase 2): S489 down
- PSEN1 (presenilin 1): S43 down
- PAK4 (p21 (RAC1) activated kinase 4): S181 down
- PRRT3 (proline rich transmembrane protein 3): S854 down
- INF2 (inverted formin 2): S359 down
- NHSL3 (NHS like 3): S327 down
- MTDH (metadherin): S568 down
- CTTNBP2NL (CTTNBP2 N-terminal like): S568 down
- EIF4B (eukaryotic translation initiation factor 4B): S422 down
- EDC3 (enhancer of mRNA decapping 3): S161 down
- O15320: S635 down
- SLC4A7 (solute carrier family 4 member 7): S242 down
- AFF4 (ALF transcription elongation factor 4): S814 down
- CLASP2 (cytoplasmic linker associated protein 2): S596 down
- ZYX (zyxin): S15 down
- CLDN12 (claudin 12): S231 down
- MACC1 (MET transcriptional regulator MACC1): S74 down
- AUTS2 (activator of transcription and developmental regulator AUTS2): S1233 down
- TERF2 (telomeric repeat binding factor 2): S365 down
- STIM2 (stromal interaction molecule 2): S680 down
- CD44 (CD44 molecule (IN blood group)): S706 down
- NUP160 (nucleoporin 160): S1157 down
- AHSG (alpha 2-HS glycoprotein): S138 down
- API5 (apoptosis inhibitor 5): S464 down
- TMCC2 (transmembrane and coiled-coil domain family 2): S438 down
- LMNB1 (lamin B1): S393 down
- PCF11 (PCF11 cleavage and polyadenylation factor subunit): S777 down
- ABL1 (ABL proto-oncogene 1, non-receptor tyrosine kinase): S718 down
- GAS2L1 (growth arrest specific 2 like 1): S306 down
- ZRSR2 (zinc finger CCCH-type, RNA binding motif and serine/arginine rich 2): S384 down
- NCKAP5 (NCK associated protein 5): S1156 down
- PRMT2IP (PRMT2 interacting protein): S586 down
- WNK1 (WNK lysine deficient protein kinase 1): S1978 down
- SLC12A2 (solute carrier family 12 member 2): T217 down
- TOR1AIP1 (torsin 1A interacting protein 1): T220 down
- TP53I11 (tumor protein p53 inducible protein 11): S14 down
- TRIP12 (thyroid hormone receptor interactor 12): S267 down
- NOLC1 (nucleolar and coiled-body phosphoprotein 1): S508 down; S538 down
- MAP1B (microtubule associated protein 1B): T1949 down
- PPHLN1 (periphilin 1): S172 down
- KTN1 (kinectin 1): S75 down
- NUFIP2 (nuclear FMR1 interacting protein 2): S212 down
- KIF20A (kinesin family member 20A): S878 down
- AKAP12 (A-kinase anchoring protein 12): S514 down
- NFATC2 (nuclear factor of activated T cells 2): S326 down
- RBL2 (RB transcriptional corepressor like 2): T401 down
- OBI1 (ORC ubiquitin ligase 1): S210 down
- KMT2D (lysine methyltransferase 2D): S4822 down
- ERBB3 (erb-b2 receptor tyrosine kinase 3): S686 down
- USP24 (ubiquitin specific peptidase 24): S1141 down
- TPM2 (tropomyosin 2): S283 down
- KIDINS220 (kinase D interacting substrate 220): S1555 down
- STIM1 (stromal interaction molecule 1): S575 down; S618 down
- RTKN (rhotekin): S106 down
- PNN (pinin, desmosome associated protein): S66 down
- GFPT1 (glutamine--fructose-6-phosphate transaminase 1): S261 down
- IGF2R (insulin like growth factor 2 receptor): S2409 down
- DENND5B (DENN domain containing 5B): S1068 down
- HNRNPM (heterogeneous nuclear ribonucleoprotein M): S575 down
- PUM1 (pumilio RNA binding family member 1): S209 down
- LBR (lamin B receptor): S99 down
- CEP131 (centrosomal protein 131): S78 down
- DYNC1I2 (dynein cytoplasmic 1 intermediate chain 2): S81 down
- PA2G4 (proliferation-associated 2G4): S2 down
- MCM2 (minichromosome maintenance complex component 2): S13 down
- SRSF11 (serine and arginine rich splicing factor 11): S449 down
- BRSK1 (BR serine/threonine kinase 1): S563 down
- ADAM9 (ADAM metallopeptidase domain 9): T761 down
- ABCF1 (ATP binding cassette subfamily F member 1): S166 down
- LARP4B (La ribonucleoprotein 4B): S498 down
- TNS3 (tensin 3): S660 down
- C8orf33 (chromosome 8 open reading frame 33): T19 down
- UFD1 (ubiquitin recognition factor in ER associated degradation 1): S247 down
- DNMT1 (DNA methyltransferase 1): S1105 down
- MACF1 (microtubule actin crosslinking factor 1): S1367 down
- SH3GL1 (SH3 domain containing GRB2 like 1, endophilin A2): S288 down
- MYOF (myoferlin): S1915 down
- UBE2J1 (ubiquitin conjugating enzyme E2 J1): S266 down
- BCLAF1 (BCL2 associated transcription factor 1): S268 down; S496 down
- ANP32A (acidic nuclear phosphoprotein 32 family member A): S17 down
- TOMM70 (translocase of outer mitochondrial membrane 70): S91 down
- C2CD2L (C2CD2 like): S662 down
- LIG3 (DNA ligase 3): S210 down
- RBM15B (RNA binding motif protein 15B): S267 down
- PDZD8 (PDZ domain containing 8): S538 down
- EPB41L2 (erythrocyte membrane protein band 4.1 like 2): S598 down
- H1-0 (H1.0 linker histone): T153 down
- MED19 (mediator complex subunit 19): S226 down
- EGFR (epidermal growth factor receptor): S991 down
- BUB1B (BUB1 mitotic checkpoint serine/threonine kinase B): S670 down
- PGRMC2 (progesterone receptor membrane component 2): T211 down

Proteins with sites that go both ways (5):
- ACIN1 (apoptotic chromatin condensation inducer 1): S561 up; S838 down
- CNOT12 (CCR4-NOT transcription complex subunit 12): S672 up; S1652 down
- NPM1 (nucleophosmin 1): S242 up; S139 down
- SRRM1 (serine and arginine repetitive matrix 1): S450 down; S638 up
- SRRM2 (serine/arginine repetitive matrix 2): T2289 up; T2409 down; T1472 down
